Organism: Homo sapiens
Source: Enrichr library LINCS L1000 Chem Pert
Set type: genes differentially expressed after treatment with a drug or compound
Resource: https://clue.io/

Up-regulated or higher (79):
AGR2, ALCAM, ALDH3A2, ALDOC, AQP3, ARHGAP32, ASMTL, ASS1, ATP2A3, BASP1, BHLHE40, C5, CDH11, CEACAM5, CEACAM6, CLIC3, COL3A1, CPS1, CYB561, CYP3A5, DDC, DDX17, DHCR24, DSP, DUSP4,
EAPP, EIF2S3, ERP29, ETV1, FGG, FOXA1, GCH1, GRN, HLA-DRA, HMGCS1, HMGCS2, HPGD, IQGAP1, KCTD14, KRT18, KRT19, LGALS3BP, LGALS4, LUC7L3, MAGEA3, MAGEA6, MAPKAPK5, NEAT1, NEFL, ODC1,
OGT, PCCB, PDCD4, PHGDH, PLS1, PNMA2, PTCH1, QPRT, RBM15B, RFX5, RGS2, RNF128, S100P, SATB1, SC5D, SCD, SCUBE2, SFTPA2, SPTSSA, SULT1A1, SYNM, TENT5A, TFF1, TFF3, TMEM41B,
TOX3, TPD52, TXNIP, UCP2

Down-regulated or lower (56):
- AKAP12 (A-kinase anchoring protein 12)
- APOBEC3B (apolipoprotein B mRNA editing enzyme catalytic subunit 3B)
- CCNB2 (cyclin B2)
- CCT2 (chaperonin containing TCP1 subunit 2)
- CD36 (CD36 molecule (CD36 blood group))
- CLTA (clathrin light chain A)
- COL1A1 (collagen type I alpha 1 chain)
- COPS7A (COP9 signalosome subunit 7A)
- CST6 (cystatin E/M)
- DCK (deoxycytidine kinase)
- DMD (dystrophin)
- DPYSL2 (dihydropyrimidinase like 2)
- EGFR (epidermal growth factor receptor)
- EMP1 (epithelial membrane protein 1)
- EMX2 (empty spiracles homeobox 2)
- ENO1 (enolase 1)
- EREG (epiregulin)
- EZH2 (enhancer of zeste 2 polycomb repressive complex 2 subunit)
- FGFR3 (fibroblast growth factor receptor 3)
- FOSL1 (FOS like 1, AP-1 transcription factor subunit)
- GADD45B (growth arrest and DNA damage inducible beta)
- GATM (glycine amidinotransferase)
- HSBP1 (heat shock factor binding protein 1)
- IGF1 (insulin like growth factor 1)
- IGFBP3 (insulin like growth factor binding protein 3)
- KIF5C (kinesin family member 5C)
- KLF6 (KLF transcription factor 6)
- KPNB1 (karyopherin subunit beta 1)
- LMO2 (LIM domain only 2)
- MAPKAPK3 (MAPK activated protein kinase 3)
- MDK (midkine)
- MEF2C (myocyte enhancer factor 2C)
- MELK (maternal embryonic leucine zipper kinase)
- MMP10 (matrix metallopeptidase 10)
- MSX1 (msh homeobox 1)
- NEB (nebulin)
- NETO2 (neuropilin and tolloid like 2)
- NPTX2 (neuronal pentraxin 2)
- PLIN2 (perilipin 2)
- PTP4A2 (protein tyrosine phosphatase 4A2)
- RAD51AP1 (RAD51 associated protein 1)
- RRAD (RRAD, Ras related glycolysis inhibitor and calcium channel regulator)
- SCGB2A1 (secretoglobin family 2A member 1)
- SERPINF1 (serpin family F member 1)
- STEAP1 (STEAP family member 1)
- STMN1 (stathmin 1)
- TCFL5 (transcription factor like 5)
- TGFBI (transforming growth factor beta induced)
- TNFAIP6 (TNF alpha induced protein 6)
- TOP2A (DNA topoisomerase II alpha)
- TPM2 (tropomyosin 2)
- TUBB2A (tubulin beta 2A class IIa)
- UGCG (UDP-glucose ceramide glucosyltransferase)
- VDAC1 (voltage dependent anion channel 1)
- ZFP36L1 (ZFP36 like 1 zinc finger CCCH-type)
- ZMYM2 (zinc finger MYM-type containing 2)

Gene set: LJP008 PC3 24H-dasatinib-10
